# GPR158 knockdown 96h HCC515

Organism: Homo sapiens
Source: Enrichr library L1000 Kinase and GPCR Perturbations
Set type: genes differentially expressed after knockdown, knockout, mutation or overexpression of the named gene
Resource: https://clue.io/

Up-regulated or higher (300):
ABCC3 ACE ACSF2 ACTA2 ADCK2 AFAP1 AFG2B AGBL3 AHSA1 AKAP11 AKT2 ALDOC AMELX ANGEL1 AP4E1 APOOL ASF1B ATXN7L1 AURKC AVPR1B BAZ2A BCL2L1 BCL3 BMP1 BPESC1
BRCA2 BRCC3 BRD8 C3AR1 C9ORF38 C9orf40 CAB39 CACNA1G CAPN9 CCL17 CDKL3 CEP131 CEP152 CFAP46 CHAF1A COBL COQ8A CPEB3 CREBZF CRTC1 CRYBA4 CSNK1D CSPG5 CTAGE1 CTC1
CTDSPL CUL7 CUTC CXXC1 DCAKD DCC DCUN1D2 DDX18 DHRS7B DKFZP547G183 DOCK6 DYNC2H1 EBP EDC3 EFCAB6 ELAVL1 ELP6 EPB41L1 EPB41L4A EPB41L5 EPCIP EPHA7 EYA1 FAM13C FAM193A
FAM76A FAM86C1P FANCE FAS FBXL18 FBXO4 FKBP4 FLAD1 FUT3 GABPA GEMIN4 GFM1 GJB1 GLO1 GMPPB GNAS GNL3L GOLGA2P5 GPR21 GPR85 GPT GSE1 GUCA1B GUCY1A2 GUCY1B2
H1-10 H2BC15 H3C11 H3C8 H4C7 HADH HAUS5 HCRTR1 HDAC6 HEMK1 HERC2 HNRNPA3P1 HSP90AB1 HSPB1 HTT HUWE1 ID2 IDI2-AS1 IGBP1 IK IKBKB IKZF1 INSIG1 INTS1 INTS9
INVS ITPA JADE2 KAT2A KCNAB3 KCNJ14 KCNJ2 KCNMB2 KIAA0232 KMT2D KRT35 LATS1 LDHAL6B LHCGR LINC00837 LINC01963 LMAN1 LMTK2 LOC100134713 LOC1720 LOC202181 LPL LRRC20 LRTM1 MAGEA8
MAGEB3 MAL MAP2K5 MAU2 MCF2L2 MCM3AP MCM3AP-AS1 MGC4859 MIOS MLL4 MLLT3 MMP27 MORC1 MRPL18 MRPS11 MRTFA MSH4 MUC1 MUC4 MUM1 MXRA8 MYEF2 MYH15 MYH6 NEO1
NISCH NPHS2 NRDE2 NXF3 OCA2 OCEL1 OLAH OR11A1 OR2J2 OR3A2 OVOL2 P2RX5 PACS1 PATZ1 PCDHGA11 PCNT PDCD5 PDE3B PDE6C PELP1 PFKL PGC PHF3 PIM2 PKD2L2
PLIN3 PLLP PMPCB PMS2P1 PNMA2 POLDIP2 POLG POLM POLR2E POT1 POU1F1 PPARA PPP2CA PREPL PRKD3 PRKRA PRPS1L1 PSORS1C1 PTK6 PTP4A3 PURG PVRIG QARS QTRT1 RAB6B
RAB9BP1 RACK1 RALGDS RAPGEFL1 RASA3 RAVER2 RFC1 RFPL1 RMND5A RNF32 RPAP1 RPP14 RPS14 RXFP3 SAMD9 SAR1A SCAMP2 SCRN1 SHMT1 SIRT6 SLC25A31 SLC2A4 SLC43A3 SLC45A2 SLC48A1
SMIM14 SNHG3 SNRNP70 SNRPA SNTG2 SPARCL1 SPATA31F2P SPATA6 SRPK1 ST3GAL1 STAMBPL1 SUPT6H SYCE1L SYK SZT2 TAAR2 TAF4 TBCD TBL3 TDP2 THOC5 TIMM10B TMEM115 TMEM259 TMEM47
TOP3A TOX TRPC5 TRPM6 TUBBP5 TUBGCP5 UBE3A UNC5C UQCRC2 USP27X VIPR2 WDR25 WDR55 WT1 XYLB ZBED8 ZFP69B ZMAT3 ZNF142 ZNF37BP ZNF391 ZNF471 ZNF549 ZNF674 ZNF780B

Down-regulated or lower (300):
AAK1, ACOT11, ACTL7A, ACVR2B, ADAMTSL2, ADCYAP1R1, ADGRE3, ADGRF1, AMELY, AMHR2, ANKRD1, ANXA13, ANXA2, AOC2, AP1AR, AP1S2, APC, APC2, ARL2BP, ARL4D, ARMCX4, ASIC3, ATG12, ATP6V0E1, ATP7B,
ATPAF2, ATXN8OS, B3GNT4, BEGAIN, BMP2K, BNIP1, BOK, BRS3, BUD31, C10orf88, C3orf36, CACNA1I, CASP10, CCDC40, CCKAR, CD44, CDKN2D, CEACAM21, CEACAM3, CEBPE, CEP104, CEP83, CES1P1, CETN1, CHST12,
CLEC2D, CLEC4M, CNTNAP3B, COL3A1, COL8A1, COX5B, CREM, CROT, CRYGC, CSN2, CTPS2, CYLD, CYP2A13, CYP2C19, CYP3A43, DCK, DENND1C, DERL2, DHRS3, DIAPH1, DKFZP434A062, DLGAP2, DLX4, DMP1, DNAH9,
DNAJC22, DPF3, DPP6, DTNB, DUSP9, ECE2, EDA, EDA2R, EEF1AKMT2, ELK4, ENOPH1, EPN1, EPO, EPOR, ERCC5, ETAA1, ETV7, EXOC6B, EXTL3, EYA2, FAM182A, FGF7, FIP1L1, FOXN1, FUBP3,
FUT5, FXN, G6PC2, GAS8-AS1, GBE1, GBP1, GDF15, GFI1, GGTLC2, GHRH, GJB4, GLA, GPATCH4, GPR25, GPR3, GSN-AS1, GVINP1, GZMH, HCN2, HES2, HIF1AN, HLA-C, HSD17B12, HYAL4, IER3,
IFNA17, IFT46, IL2, IL3, IL36A, INPP5J, IRF2, ITGA2, JPH2, KCNG2, KCNH6, KCNQ2, KIR2DL5A, KLHL20, KLRC4, KLRD1, KRT3, KRTAP5-9, LGALS13, LHX5, LILRA5, LIM2, LINC00328, LINC03124, LOC100129648,
LOC100130741, LOC100131298, LOC100499177, LOC100506571, LOC399904, LOC440792, LOC729799, LOC80054, LONRF3, LRRC3, LRRC8E, LSG1, LUZP4, LY6G6E, MACF1, MAGEC2, MAN1A2, MAP2K4, MAP7D1, MAPK4, MAPK8IP2, MAPKAPK2, MAPKAPK5-AS1, MATN4, MED28,
MEP1B, METAP1, MFAP3L, MGAT3, MICALL1, MMP25, MORN1, MRNIP, MRTO4, MYL10, MYOG, NCBP3, NDUFAF4, NDUFS4, NDUFV2, NFAT5, NHLH1, NKAPD1, NKX2-8, NPAP1, NTSR1, NUP54, OFD1, OGFOD2, OGG1,
OGN, OR2B6, OR7C2, PARG, PCDHA10, PCTP, PDE6B, PDX1, PF4, PHEX, PIK3C3, POLB, POLR2B, POU2F2, POU6F1, PPP4R3B, PRRG1, PRSS50, PRX, PSG7, PSMA1, PSMD13, PSMD2, PTGDR, PTGER1,
RAB4A, RAP1A, RAP2B, RGSL1, RHEB, RND1, RNH1, ROBO4, RPL23A, RPL27, RPL41, RPLP1, RPS10, RPS29, RPS4X, RRAGC, RRH, SAFB2, SAXO6, SCG2, SDK2, SERPINB10, SERPINI2, SH3BGRL3, SIGLEC5,
SIK3, SIX5, SLC19A4P, SLC25A14, SLC26A1, SLC35F5, SLC38A7, SLC6A7, SLC9A7, SMC5, SMPD1, SNTB2, SPART, SPI1, SPRY4, STAT1, STK11, SYT12, SYT5, TCEAL1, TCL1A, TCL6, TFAM, TG, TMBIM4,
TNK1, TPTE, TRAC, TRIM48, TRMU, TRPC7, TSSC4, TUBB1, TUBB7P, ULK1, UNC13A, VWA7, WDR77, YJU2B, YWHAZ, ZBTB25, ZBTB43, ZFP37, ZMIZ2, ZNF117, ZNF132, ZNF358, ZNF771, ZNF821, ZZEF1
